Set: CPC020 PC3 24H-stavudine-10.0
Species: Homo sapiens
Database: Enrichr library LINCS L1000 Chem Pert
Set type: genes differentially expressed after treatment with a drug or compound
Resource: https://clue.io/

Up-regulated or higher (7):
KIF15, ARHGAP35, DCTN5, ERG28, ACKR4, LIMCH1, KCNS3

Down-regulated or lower (12):
ACSBG1, ADAM17, ADRB2, ATP1B1, COPZ1, CYP4A11, EXTL1, GFI1B, HUS1, MTCL1, PIN1, TPD52L2
